CPC017 NPC 24H-cyclosporine-10.0
Homo sapiens, Enrichr library LINCS L1000 Chem Pert

Set type: genes differentially expressed after treatment with a drug or compound
Resource: https://clue.io/

Up-regulated or higher (84):
KDM4A, TBC1D1, CROCC, ANP32A, MBNL1, ASGR1, BRAP, CTRB2, RGS9, PTK2B, PPP1R14B, NR0B1, AOX1, ADAM10, AFF1, SMYD3, PMAIP1, CCR9, OASL, KAT7, DTL, MTMR7, MLNR, ULK2, BTF3P11,
CPD, NCR3, CBLL1, NPR2, THAP11, ITGA5, UBQLN2, NR0B2, STXBP2, CREB1, CTNNAL1, MAP2K3, CDHR1, NRXN2, NEMP1, MEIS3P1, RBM15B, ADH5, SLC27A3, APEH, PRKAG2, MAP2K2, SYNGR3, IPPK, MTCL1,
VIPAS39, CPA4, C5, KLHL27, SMNDC1, CTF1, UBE2C, MAIP1, ANGEL2, SMC1A, XRCC4, PPARG, NPY, CD40, RRP8, ADCY2, MVB12B, TUBB6, CCL25, CYP2W1, COPZ1, ASRGL1, DPYSL4, ADAMTS8, ERLIN1,
PLA2G2E, DDX18, PCDH7, SLC5A6, CLCNKB, FAM234B, CPED1, NBR1, CYP2J2

Down-regulated or lower (77):
ABCE1, ADAM3A, ADGRB3, ADGRE3, AICDA, AKR7A2, APOE, APPBP2, ARAP3, ARL1, ARPP19, ATP6V1D, BECN1, BHLHE40, BLCAP, CALCOCO1, CALM3, CALR, CALU, CAMSAP1, CASP3, CCNA1, CCNT2, CDC25A, CDK2,
CIAO3, CIRSR, CLSTN1, CNTNAP1, COPB2, COX5B, CTAG2, CYP1A1, CYP4F3, DEGS1, DHRS2, EED, EFNA4, EGFR, ELF4, ERBB2, EYA2, FLJ11292, FXR1, GABRG2, GNAS, GTPBP4, GUCY1A2, H2AC4, H2AC6,
HES1, HMGCS1, HNRNPL, IARS2, IKBKB, IKBKE, ITCH, KIFBP, KYAT3, LSR, MACF1, NCOA3, NR2F6, NTRK2, OXCT1, PAFAH1B3, PIP4K2B, PPIG, PPP1R13B, PTK2, SMC4, STAMBP, STAT5B, TGFBR2, TIMM17B,
TJP1, ZNF862
